Gene set: LJP006 A549 24H-dasatinib-0.37
Species: Homo sapiens
Database: Enrichr library LINCS L1000 Chem Pert
Set type: genes differentially expressed after treatment with a drug or compound
Resource: https://clue.io/

Up-regulated or higher (74):
- AGTR1 (angiotensin II receptor type 1)
- AKR1C1 (aldo-keto reductase family 1 member C1)
- AKR1C2 (aldo-keto reductase family 1 member C2)
- AMIGO2 (adhesion molecule with Ig like domain 2)
- APOD (apolipoprotein D)
- AQP3 (aquaporin 3 (Gill blood group))
- C4BPA (complement component 4 binding protein alpha)
- CES1 (carboxylesterase 1)
- CHRDL1 (chordin like 1)
- COLEC12 (collectin subfamily member 12)
- CRYAB (crystallin alpha B)
- CX3CL1 (C-X3-C motif chemokine ligand 1)
- DDX17 (DEAD-box helicase 17)
- DEFB1 (defensin beta 1)
- DNAJC12 (DnaJ heat shock protein family (Hsp40) member C12)
- E2F2 (E2F transcription factor 2)
- EHD3 (EH domain containing 3)
- FASN (fatty acid synthase)
- FBLN1 (fibulin 1)
- FGA (fibrinogen alpha chain)
- FGB (fibrinogen beta chain)
- FGG (fibrinogen gamma chain)
- GALNT14 (polypeptide N-acetylgalactosaminyltransferase 14)
- GJA1 (gap junction protein alpha 1)
- GPD1L (glycerol-3-phosphate dehydrogenase 1 like)
- GPNMB (glycoprotein nmb)
- GUSBP11 (GUSB pseudogene 11)
- HGD (homogentisate 1,2-dioxygenase)
- HP (haptoglobin)
- IFI44L (interferon induced protein 44 like)
- KANK1 (KN motif and ankyrin repeat domains 1)
- LDOC1 (LDOC1 regulator of NFKB signaling)
- LRIG1 (leucine rich repeats and immunoglobulin like domains 1)
- LXN (latexin)
- LY6E (lymphocyte antigen 6 family member E)
- MAN1C1 (mannosidase alpha class 1C member 1)
- MAST4 (microtubule associated serine/threonine kinase family member 4)
- MDFIC (MyoD family inhibitor domain containing)
- MMP7 (matrix metallopeptidase 7)
- MYH11 (myosin heavy chain 11)
- NDNF (neuron derived neurotrophic factor)
- NEDD9 (neural precursor cell expressed, developmentally down-regulated 9)
- NEFL (neurofilament light chain)
- NR3C1 (nuclear receptor subfamily 3 group C member 1)
- NTS (neurotensin)
- PDZK1IP1 (PDZK1 interacting protein 1)
- PDZRN3 (PDZ domain containing ring finger 3)
- PLA1A (phospholipase A1 member A)
- PLAAT3 (phospholipase A and acyltransferase 3)
- PPP1R12B (protein phosphatase 1 regulatory subunit 12B)
- PROS1 (protein S)
- PTGS2 (prostaglandin-endoperoxide synthase 2)
- RAP1GAP (RAP1 GTPase activating protein)
- RBM34 (RNA binding motif protein 34)
- RBP4 (retinol binding protein 4)
- RRAGD (Ras related GTP binding D)
- SCUBE2 (signal peptide, CUB domain and EGF like domain containing 2)
- SFTPA2 (surfactant protein A2)
- SFTPB (surfactant protein B)
- SFTPC (surfactant protein C)
- SH3BGRL (SH3 domain binding glutamate rich protein like)
- SLC1A1 (solute carrier family 1 member 1)
- SORL1 (sortilin related receptor 1)
- ST6GAL1 (ST6 beta-galactoside alpha-2,6-sialyltransferase 1)
- STC1 (stanniocalcin 1)
- SYNM (synemin)
- TFF1 (trefoil factor 1)
- TGFBR3 (transforming growth factor beta receptor 3)
- TGM2 (transglutaminase 2)
- TNC (tenascin C)
- TNFAIP8 (TNF alpha induced protein 8)
- TPM2 (tropomyosin 2)
- TTC39A (tetratricopeptide repeat domain 39A)
- XIST (X inactive specific transcript)

Down-regulated or lower (33):
LRRC17 CLDN7 PHLDA1 IARS2 RBP1 CSTA COL3A1 MYL12B FABP7 POLR2L GFPT2 GTPBP8 SERPINE1 IGFBP7 SLC16A3 TAGLN CCL2 CXCL8 EMP1 CD59 S100P VAT1 SDC2 CCN1 HLA-DQA1
GGH SCG5 COL1A1 TPM1 COL1A2 MMP9 FSCN1 TSPAN4
